Organism: Homo sapiens
Source: Harmonizome dataset DeepCoverMOA Drug Mechanisms of Action
Set type: drug perturbation
Association: gene-small molecule associations by differential expression of gene following small molecule perturbation
Measurement: protein expression by mass spectrometry

High expression (100):
- PRELID3B (PRELI domain containing 3B)
- NIBAN1 (niban apoptosis regulator 1)
- SLFN5 (schlafen family member 5)
- GDF15 (growth differentiation factor 15)
- SREBF1 (sterol regulatory element binding transcription factor 1)
- UPP1 (uridine phosphorylase 1)
- CHAC1 (ChaC glutathione specific gamma-glutamylcyclotransferase 1)
- NRP1 (neuropilin 1)
- SLC43A2 (solute carrier family 43 member 2)
- ULBP1 (UL16 binding protein 1)
- TRIB3 (tribbles pseudokinase 3)
- PCK2 (phosphoenolpyruvate carboxykinase 2, mitochondrial)
- RBCK1 (RANBP2-type and C3HC4-type zinc finger containing 1)
- IFRD1 (interferon related developmental regulator 1)
- GTPBP2 (GTP binding protein 2)
- CUL7 (cullin 7)
- CLGN (calmegin)
- ARG2 (arginase 2)
- HOXB9 (homeobox B9)
- CHPF (chondroitin polymerizing factor)
- FUT1 (fucosyltransferase 1 (H blood group))
- CEBPB (CCAAT enhancer binding protein beta)
- MAP1B (microtubule associated protein 1B)
- STC2 (stanniocalcin 2)
- DAP (death associated protein)
- SLC7A11 (solute carrier family 7 member 11)
- R3HDM4 (R3H domain containing 4)
- HMOX1 (heme oxygenase 1)
- ATP2C2 (ATPase secretory pathway Ca2+ transporting 2)
- PRNP (prion protein (Kanno blood group))
- RIOK3 (RIO kinase 3)
- ARHGEF2 (Rho/Rac guanine nucleotide exchange factor 2)
- PLAU (plasminogen activator, urokinase)
- PCDH1 (protocadherin 1)
- IBTK (inhibitor of Bruton tyrosine kinase)
- SLC1A4 (solute carrier family 1 member 4)
- ERN1 (endoplasmic reticulum to nucleus signaling 1)
- CCPG1 (cell cycle progression 1)
- TAPT1 (transmembrane anterior posterior transformation 1)
- SYTL1 (synaptotagmin like 1)
- SESN2 (sestrin 2)
- SH2D5 (SH2 domain containing 5)
- CD55 (CD55 molecule (Cromer blood group))
- SLC20A1 (solute carrier family 20 member 1)
- TMEM179B (transmembrane protein 179B)
- PRSS8 (serine protease 8)
- MEGF8 (multiple EGF like domains 8)
- SEC11C (SEC11 homolog C, signal peptidase complex subunit)
- SLC16A6 (solute carrier family 16 member 6)
- PLIN2 (perilipin 2)
- BTBD3 (BTB domain containing 3)
- PDCD4 (programmed cell death 4)
- PHGDH (phosphoglycerate dehydrogenase)
- ASNS (asparagine synthetase (glutamine-hydrolyzing))
- ABHD3 (abhydrolase domain containing 3, phospholipase)
- PSEN2 (presenilin 2)
- SDSL (serine dehydratase like)
- DNASE2 (deoxyribonuclease 2, lysosomal)
- HSPA13 (heat shock protein family A (Hsp70) member 13)
- UPRT (uracil phosphoribosyltransferase homolog)
- KLF4 (KLF transcription factor 4)
- TRIM16 (tripartite motif containing 16)
- PSPH (phosphoserine phosphatase)
- IL13RA1 (interleukin 13 receptor subunit alpha 1)
- WARS1 (tryptophanyl-tRNA synthetase 1)
- ESRP1 (epithelial splicing regulatory protein 1)
- LAMC2 (laminin subunit gamma 2)
- YPEL5 (yippee like 5)
- LTN1 (listerin E3 ubiquitin protein ligase 1)
- SERPINE1 (serpin family E member 1)
- FLYWCH1 (FLYWCH-type zinc finger 1)
- LRATD2 (LRAT domain containing 2)
- FICD (FIC domain protein adenylyltransferase)
- ATF3 (activating transcription factor 3)
- SLC67A1 (solute carrier family 67 member 1)
- PYGB (glycogen phosphorylase B)
- TMEM135 (transmembrane protein 135)
- CREB3L2 (cAMP responsive element binding protein 3 like 2)
- MKNK2 (MAPK interacting serine/threonine kinase 2)
- ALDH2 (aldehyde dehydrogenase 2 family member)
- HSPA5 (heat shock protein family A (Hsp70) member 5)
- ATF6B (activating transcription factor 6 beta)
- SERPINB8 (serpin family B member 8)
- PSAT1 (phosphoserine aminotransferase 1)
- ERAP1 (endoplasmic reticulum aminopeptidase 1)
- SH3KBP1 (SH3 domain containing kinase binding protein 1)
- IRF6 (interferon regulatory factor 6)
- POLR2M (RNA polymerase II subunit M)
- WIPI1 (WD repeat domain, phosphoinositide interacting 1)
- CD63 (CD63 molecule)
- TNFRSF6B (TNF receptor superfamily member 6b)
- MT1E (metallothionein 1E)
- PHLDA1 (pleckstrin homology like domain family A member 1)
- SMPDL3B (sphingomyelin phosphodiesterase acid like 3B)
- MOCOS (molybdenum cofactor sulfurase)
- ADIPOR1 (adiponectin receptor 1)
- RETSAT (retinol saturase)
- MT1L (metallothionein 1L (pseudogene))
- TMEM41B (transmembrane protein 41B)
- MT1X (metallothionein 1X)

Low expression (99):
- ENDOG (endonuclease G)
- GRAMD1A (GRAM domain containing 1A)
- FAM171A1 (family with sequence similarity 171 member A1)
- TTC19 (tetratricopeptide repeat domain 19)
- HSCB (HscB mitochondrial iron-sulfur cluster cochaperone)
- COA7 (cytochrome c oxidase assembly factor 7)
- ESPN (espin)
- CRCP (CGRP receptor component)
- UBE2C (ubiquitin conjugating enzyme E2 C)
- ZRANB1 (zinc finger RANBP2-type containing 1)
- CCNB1 (cyclin B1)
- BUB1 (BUB1 mitotic checkpoint serine/threonine kinase)
- PLK1 (polo like kinase 1)
- TRIB1 (tribbles pseudokinase 1)
- NCBP2AS2 (NCBP2 antisense 2 (head to head))
- TET2 (tet methylcytosine dioxygenase 2)
- TNFRSF21 (TNF receptor superfamily member 21)
- STARD4 (StAR related lipid transfer domain containing 4)
- ANLN (anillin, actin binding protein)
- PKMYT1 (protein kinase, membrane associated tyrosine/threonine 1)
- CKS2 (CDC28 protein kinase regulatory subunit 2)
- SHCBP1 (SHC binding and spindle associated 1)
- PCLAF (PCNA clamp associated factor)
- SLC6A6 (solute carrier family 6 member 6)
- PTTG1 (PTTG1 regulator of sister chromatid separation, securin)
- MSMO1 (methylsterol monooxygenase 1)
- GABARAPL1 (GABA type A receptor associated protein like 1)
- TP73 (tumor protein p73)
- AURKA (aurora kinase A)
- PSRC1 (proline and serine rich coiled-coil 1)
- KCTD2 (potassium channel tetramerization domain containing 2)
- PHLPP1 (PH domain and leucine rich repeat protein phosphatase 1)
- TSC22D2 (TSC22 domain family member 2)
- ACOX1 (acyl-CoA oxidase 1)
- UBE2L6 (ubiquitin conjugating enzyme E2 L6)
- KITLG (KIT ligand)
- UBE2S (ubiquitin conjugating enzyme E2 S)
- LYSMD2 (LysM domain containing 2)
- CDC20 (cell division cycle 20)
- MYORG (myogenesis regulating glycosidase)
- AEBP2 (AE binding protein 2)
- INCENP (inner centromere protein)
- SACK1D (scaffolding CK1 anchoring protein D)
- VWA1 (von Willebrand factor A domain containing 1)
- TACC3 (transforming acidic coiled-coil containing protein 3)
- MTFR2 (mitochondrial fission regulator 2)
- FAM177A1 (family with sequence similarity 177 member A1)
- BIRC5 (baculoviral IAP repeat containing 5)
- RAD51 (RAD51 recombinase)
- PHLPP2 (PH domain and leucine rich repeat protein phosphatase 2)
- ASPM (assembly factor for spindle microtubules)
- E2F2 (E2F transcription factor 2)
- SLC25A39 (solute carrier family 25 member 39)
- FDFT1 (farnesyl-diphosphate farnesyltransferase 1)
- ARID5B (AT-rich interaction domain 5B)
- NES (nestin)
- ANTKMT (adenine nucleotide translocase lysine methyltransferase)
- CEP55 (centrosomal protein 55)
- ZWINT (ZW10 interacting kinetochore protein)
- LRRC58 (leucine rich repeat containing 58)
- SAYSD1 (SAYSVFN motif domain containing 1)
- PPM1L (protein phosphatase, Mg2+/Mn2+ dependent 1L)
- TOP2A (DNA topoisomerase II alpha)
- CDCA2 (cell division cycle associated 2)
- TYMS (thymidylate synthetase)
- KNSTRN (kinetochore localized astrin (SPAG5) binding protein)
- SPAG5 (sperm associated antigen 5)
- VIM (vimentin)
- CCNB2 (cyclin B2)
- CCNF (cyclin F)
- DLGAP5 (DLG associated protein 5)
- CCNA2 (cyclin A2)
- MARCHF7 (membrane associated ring-CH-type finger 7)
- UBE2T (ubiquitin conjugating enzyme E2 T)
- KIF20A (kinesin family member 20A)
- MIIP (migration and invasion inhibitory protein)
- PLSCR1 (phospholipid scramblase 1)
- SKP2 (S-phase kinase associated protein 2)
- PRAME (PRAME nuclear receptor transcriptional regulator)
- KLHL21 (kelch like family member 21)
- KPNA2 (karyopherin subunit alpha 2)
- SLC1A3 (solute carrier family 1 member 3)
- NDUFAF3 (NADH:ubiquinone oxidoreductase complex assembly factor 3)
- AGTPBP1 (ATP/GTP binding carboxypeptidase 1)
- KIF22 (kinesin family member 22)
- ARHGEF39 (Rho guanine nucleotide exchange factor 39)
- GPR161 (G protein-coupled receptor 161)
- HHEX (hematopoietically expressed homeobox)
- CLSPN (claspin)
- GTSE1 (G2 and S-phase expressed 1)
- KIF20B (kinesin family member 20B)
- TPX2 (TPX2 microtubule nucleation factor)
- MIS18BP1 (MIS18 binding protein 1)
- SP4 (Sp4 transcription factor)
- CENPM (centromere protein M)
- TK1 (thymidine kinase 1)
- DESI2 (desumoylating isopeptidase 2)
- CBX2 (chromobox 2)
- GEMIN7 (gem nuclear organelle associated protein 7)

Gene set: PD 176252
Link: https://pubchem.ncbi.nlm.nih.gov/compound/9829828
